CPC004 HCC515 24H-dexamethasone-10.0
Homo sapiens, Enrichr library LINCS L1000 Chem Pert

Set type: genes differentially expressed after treatment with a drug or compound
Resource: https://clue.io/

Up-regulated or higher (103):
GIT2, ITGB3, EHD2, AGO2, GTF2H2B, RAP1GAP, CLSTN3, PNLIPRP2, EPS8, ORC1, DNAJA2, ARFIP1, HTR3A, C14orf93, CACNG5, EPS15, NPBWR2, SLC39A4, GPATCH1, TIPARP, CCL18, P2RY2, NCK2, ITGA6, ADRA1A,
SMNDC1, AFF3, PMPCA, ADCYAP1, ITGA5, COPZ2, PHKB, MTMR1, ADCY9, BTBD2, PPP1CA, WIPF2, POLR2E, ASB4, ACAA2, PAGR1, SCCPDH, KLF3-AS1, HNF1A, DPT, IL16, IFRD2, LRIT1, APOBEC3A, WASHC3,
TMEM132A, ARID5B, CCKBR, FBLN2, EMC7, ESR1, ADGRG1, TRIM13, FBXL12, LAP3, NR2F6, PRCP, ADRA2B, FKBP1A, CERS4, GLO1, ADH5, HNF4A, APOBEC3B, KHSRP, LGI1, DPM2, CYTH1, KCNQ1, IFNA2,
TNK2, PMP22, LHCGR, ATXN10, SHTN1, RARB, FLT1, C11orf71, ST3GAL6, CEBPZ, ADRA2A, CLCNKB, ATP2B1, NQO2, CYP1A2, MBNL1, CPSF7, CHRNA3, ATP2B4, INF2, KIF1B, GNL3L, BTF3P11, FCER1G, LDLRAD4,
CACTIN, ING1, EPB41L3

Down-regulated or lower (122):
HDC ABCA5 PTPN21 ANK2 ST6GALNAC2 EPB41L1 DRAM1 RAC2 KNG1 ANXA11 CFLAR CYP3A43 GOLGA2 CDV3 INHBE PXN NOSIP DKC1 LSR AOAH EHD3 COL5A1 ZNHIT2 PPID CYLD
AGPAT4 TMEM97 CUL4B CORO1A COL11A1 ZSCAN16 RNMT ZZEF1 ZNF783 SH3BP5 CPNE6 DIRAS3 TFAP2A PCMT1 DYRK1B ATP9A NR3C1 PSME2 PUF60 PRLH DPT CREM PPWD1 ABCA6 CHRNG
FUBP1 CARMIL1 ZNHIT3 COL16A1 PIGB GPRASP3 COX7B ADCY2 CHRNA4 IDUA ULK2 BCLAF1 TRAPPC6A FDFT1 ITIH4 CSPG4 PTPRF SCARB1 CLOCK ARID4B DNAJC16 PRUNE1 ADAM23 SMC1A CMAS
GAPDH ASB1 NPFF ADAMTS7 BOP1 CALU CTDP1 GDPD5 KCNAB1 ZNF79 ZNHIT6 ZNF787 CHD8 EIF4G1 DAXX ICAM1 CACYBP SNHG20 ERLIN1 COL10A1 CRB1 ZSCAN12 CDHR1 SACK1E DTX2
API5 BHMT2 XPNPEP2 CLDN9 CRTC3 TCERG1 NTRK2 HNRNPH3 IFRD1 ZYX CALY CREB1 XBP1 GPATCH3 NQO1 ATXN7L1 ATP5MJ F11R CLN8 GPR161 ARHGAP35 ADCK2
